Silenced gene: SSR3
Species: Homo sapiens
Database: CM4AI KOLF21J CRISPRi Gene Perturbation Atlas, Harmonizome

Up-regulated genes (215):
ABCD4 ACVRL1 ADAM7 ADPRHL1 AGR3 AK4 ANGPTL5 ANKRD20A1 ANKRD27 ANKRD55 ANXA13 ASCL2 ASIC4 ATP6V1F AVPR1A B3GNT9 BCCIP BLOC1S4 BRICD5 BTN2A2 C1orf232 C1QTNF9B CAPSL CATSPERT CCDC186
CCL5 CCN5 CCNO CCR6 CEBPE CIDEA CLEC18B CLIP4 CNTN6 CNTNAP3C COX16 COX5B CRIPTO3 CXCR5 CXCR6 CYP19A1 CYP3A4 CYP51A1 DAW1 DDX49 DLL4 DNAH12 DOK7 ECH1 EDN3
EFCAB3 EMC3 EOMES FABP2 FAM209B FBP1 FCER1G FOLR1 GABRD GADD45G GAPDHS GDNF GJD3 GLRA3 GNAT3 GOLGA8M GPR12 GPR151 GPR52 H1-6 H4C3 HAL HLA-DQB1 HMGCS1 HNRNPH3
HSPA1A HTR1B HUS1B IDO2 IFNE IL31RA IMPG1 IRX4 IRX5 ISYNA1 ITGAM ITIH6 KCND3 KCNJ8 KIAA1755 KIF1C KIFAP3 KLF4 KLK12 KLRF1 KLRK1 KRT19 KRTAP10-6 LAIR1 LHX6
LMOD2 LPA LYRM9 MED28 MEI1 MGAM2 MGST1 MICAL2 MMP20 MMP25 MNX1 MOB2 MRPL45 MS4A5 MSLN MUC13 MUC16 NAA11 NBPF14 NECAB2 NKX2-5 NLRP9 NOL12 NOXRED1 NYAP2
OAZ2 OGG1 OGN OR1C1 OR2L3 OR8J1 ORMDL1 OSTC OTOF OVCH1 OXT PAGE2B PARP3 PCDHAC1 PDE7B PDYN PITX3 PLAAT2 PLCL1 POLDIP3 POPDC2 PPP4R1 PRM1 PRR15L PTGS1
PTPRB RAG2 RAPSN RASD2 RC3H1 RHAG RNF208 RP1 RPL10A RPL22L1 RPS8 RSPO1 RTKN2 RTL9 SBSN SDHA SERPINI2 SHMT2 SIGLEC6 SKOR1 SLC17A3 SLC22A16 SLC28A3 SLC30A9 SLC5A8
SLC6A18 SLC6A3 SLX1A SMIM36 SMN1 SPCS2 SPHK1 SPIN1 SPMAP1 SRGN SULT1C3 TAS2R5 TBC1D10C TCEA3 TCF3 TDO2 TIPARP TMEM213 TMEM223 TMEM273 TMIGD3 TMPRSS13 TNFSF10 TNR TPRX1
TRPA1 TRPC7 TSPAN1 TTC36 UBN1 VCX3A VTA1 VXN WFDC10A WFDC11 ZBTB24 ZMYND10 ZNF575 ZP2 ZSCAN4
